Silenced gene: BNC1
Species: Homo sapiens
Database: CM4AI KOLF21J CRISPRi Gene Perturbation Atlas, Harmonizome

Up-regulated genes (253):
IL12RB1, CD24, H2BW2, DIRAS3, CFI, PTPRH, FCN3, GRK2, UBE2U, CARD14, HRH4, RSPO3, METTL3, ATG101, PCDHA1, SMIM36, PADI3, KHDRBS3, VN1R1, SPNS3, IFITM10, ASB9, RNF223, ADCY6, C18orf63,
GZMM, ANXA8, BEAN1, C1orf53, INTS11, FOXI2, GBP3, KNG1, CYLC1, SLC24A5, TREX2, DAO, SERPINB3, TRIM39, WNT8B, LRRC56, FAM9B, LAMC1, CTXN3, POU3F2, GJA5, CBX4, TGM2, SLC45A2, CERCAM,
ANKRD39, MAP3K19, STARD6, PYDC1, EFCC1, GPX5, ILDR2, SLC22A14, FAM24B, CHFR, PGC, IL2RG, EXOC3L1, ILDR1, ZNF503, PLA1A, MYOT, NMUR1, FOXO6, WNT16, C16orf54, DENND2B, AKAP14, LRRD1, SPEF1,
KCNN4, NINJ1, AKR1C3, RASAL3, IL1R1, SCGN, SPDYE5, GMNC, VIT, ANKRD65, SLC22A9, SLC25A31, PRR35, DLG5, NUTM2B, ZPBP, HGFAC, PRSS27, MNX1, TACR2, GALNT15, SMIM17, RNPS1, NXNL2, TEX26,
AR, PMCH, METTL2B, LTF, GBA3, CEP170B, PLCB3, H3-5, P2RX7, CLDN5, ZNF469, CD300LF, ZSCAN2, CST1, SPINK9, ADAM7, PGA5, ALLC, CCNB3, CIST1, DENND2D, TLE6, BPIFB4, SLC22A16, SLC14A2,
PCDHGB4, CES4A, TEX53, EPPIN, CHADL, ISLR, GBX1, GALR3, CYP2A13, SYT15, SPATS1, PGBDF, TRMT44, CCR8, CD226, EXOC3L2, ZBTB20, ZNF467, WFDC6, SGSM3, ZNF575, SLC16A8, GPALPP1, TTC9B, PGAM4,
LRRC43, KDM5A, MYO1G, ALDH8A1, C6orf163, SLC7A9, ASCL1, GC, LY6K, TXN, CTAGE4, CLNS1A, HTR3B, SLTM, CD28, BAMBI, RHBDL2, HBE1, PTH2, FETUB, ENHO, UPK3A, SLC6A1, TBC1D22A, FADS3,
ZCCHC18, CDKAL1, PXT1, AMIGO1, PRG4, CCDC157, DLL4, EFCAB3, PRR4, THOC1, UBE2T, ADORA3, HAMP, DCAF4L1, TMEM190, OR5K1, ZP1, CPSF1, SLC25A34, POPDC2, SSX1, ZNF646, TBPL2, CYP2C9, SMPD3,
DNAH2, NT5DC4, DMP1, NCCRP1, TRPM2, RIPOR1, MSX2, CCDC175, SLITRK6, INCA1, UCN, MMP28, GFM1, CCDC166, TMEM74, SQOR, FAM153A, CXCR4, TUBB1, IRGM, ZNF227, TTC22, COL15A1, RNF227, AJM1,
MC5R, B4GALNT2, CNR2, MAP3K5, ASAH2, KLHL41, PRTN3, BMP5, DMBT1, PBOV1, RUNX2, S100A1, MT1A, PDGFC, TSPAN19, STMN4, CDKN2A, EPX, GPR17, RCVRN, EHBP1L1, SPINK6, MBP, MATCAP2, CASR,
COXFA4L2, KDF1, POLDIP3
